# Riluzole hydrochloride_A-172

Organism: Homo sapiens
Source: Harmonizome dataset Tahoe Therapeutics Tahoe 100M Perturbation Atlas
Set type: drug perturbation
Association: gene-drug perturbation associations by differential expression of gene following drug perturbation
Measurement: gene expression by RNA-seq

Riluzole hydrochloride perturbation in A-172 cell line (Tahoe Therapeutics)

Increased expression (100):
PODXL, DCBLD2, MYH9, ITGA3, BHLHE40, HLA-B, TNIP1, MT2A, CALR, B2M, LOC112694756, HNRNPA2B1, IGFN1, TRIO, MPRIP, ANKRD11, APP, PLEC, HLA-C, HDAC9, NFE2L1, TMSB4X, FLNA, RRM2, MACF1,
MT1X, MSN, EEF2, PLXNA2, AHNAK2, CD44, IGFBP3, DBN1, TPM3, CENPF, SLC39A11, FN1, NONO, MAP4K4, SRRM2, BCL2L1, COL5A1, LRRFIP1, CD59, NUMA1, PALM2AKAP2, HRNR, IQGAP3, PRKAG2, LDHA,
DOCK5, HIVEP2, IFITM3, UAP1, SFXN3, SPTAN1, CDH13, ASPH, MKI67, SMAD3, NAV2, CRIM1, CEP250, SUPT6H, STAT1, SEPTIN2, SON, PRELID2, NCOR2, NIBAN2, FAM162A, ITGA5, SET, EIF4H, PLAT,
ANLN, GUK1, MINK1, KRT8, LIMCH1, ITPR3, DIAPH3, HSPA9, RNF213, CNOT12, E2F7, PFKP, HNRNPH1, ISG15, FOSL1, DCLK2, YWHAG, PLXNA3, HSP90AB1, ZMIZ1, RAB11FIP3, SPDL1, MCFD2, ANKRD1, PTTG1IP

Decreased expression (100):
- VIM (vimentin)
- LOX (lysyl oxidase)
- GAPDH (glyceraldehyde-3-phosphate dehydrogenase)
- FBN1 (fibrillin 1)
- COL8A1 (collagen type VIII alpha 1 chain)
- HSPA5 (heat shock protein family A (Hsp70) member 5)
- COL1A2 (collagen type I alpha 2 chain)
- COL3A1 (collagen type III alpha 1 chain)
- ZBTB20 (zinc finger and BTB domain containing 20)
- COL5A2 (collagen type V alpha 2 chain)
- ZFP36L1 (ZFP36 like 1 zinc finger CCCH-type)
- SOD2 (superoxide dismutase 2)
- SCD (stearoyl-CoA desaturase)
- DLG1 (discs large MAGUK scaffold protein 1)
- ADAMTS6 (ADAM metallopeptidase with thrombospondin type 1 motif 6)
- CCND1 (cyclin D1)
- AHNAK (AHNAK nucleoprotein)
- SEMA5A (semaphorin 5A)
- MAP4 (microtubule associated protein 4)
- SERPINE2 (serpin family E member 2)
- AKAP12 (A-kinase anchoring protein 12)
- MYADM (myeloid associated differentiation marker)
- LOXL2 (lysyl oxidase like 2)
- CD99 (CD99 molecule (Xg blood group))
- UBC (ubiquitin C)
- MARCKS (myristoylated alanine rich protein kinase C substrate)
- RABGEF1 (RAB guanine nucleotide exchange factor 1)
- NDRG1 (N-myc downstream regulated 1)
- AUTS2 (activator of transcription and developmental regulator AUTS2)
- SEC31A (SEC31 homolog A, COPII component)
- ARL15 (ARF like GTPase 15)
- IQGAP1 (IQ motif containing GTPase activating protein 1)
- NAP1L1 (nucleosome assembly protein 1 like 1)
- ANKIB1 (ankyrin repeat and IBR domain containing 1)
- TTC3 (tetratricopeptide repeat domain 3)
- ABI3BP (ABI family member 3 binding protein)
- ZEB1 (zinc finger E-box binding homeobox 1)
- TFPI (tissue factor pathway inhibitor)
- SLC5A3 (solute carrier family 5 member 3)
- CUX1 (cut like homeobox 1)
- MRPS6 (mitochondrial ribosomal protein S6)
- PSD3 (pleckstrin and Sec7 domain containing 3)
- SBF2 (SET binding factor 2)
- IFI16 (interferon gamma inducible protein 16)
- INSIG1 (insulin induced gene 1)
- SUCNR1 (succinate receptor 1)
- LIMS1 (LIM zinc finger domain containing 1)
- GPC6 (glypican 6)
- CANX (calnexin)
- PTMA (prothymosin alpha)
- MMP12 (matrix metallopeptidase 12)
- THBS2 (thrombospondin 2)
- FRMD4A (FERM domain containing 4A)
- FRMD5 (FERM domain containing 5)
- DHRSX (dehydrogenase/reductase X-linked)
- ITGB1 (integrin subunit beta 1)
- EHBP1 (EH domain binding protein 1)
- DPYSL3 (dihydropyrimidinase like 3)
- PDIA3 (protein disulfide isomerase family A member 3)
- TAX1BP1 (Tax1 binding protein 1)
- AKT3 (AKT serine/threonine kinase 3)
- ARID4B (AT-rich interaction domain 4B)
- EGFR (epidermal growth factor receptor)
- KDM5B (lysine demethylase 5B)
- KIFAP3 (kinesin associated protein 3)
- MEIS2 (Meis homeobox 2)
- STC1 (stanniocalcin 1)
- GOLGA4 (golgin A4)
- LINGO2 (leucine rich repeat and Ig domain containing 2)
- MBD5 (methyl-CpG binding domain protein 5)
- LMAN1 (lectin, mannose binding 1)
- PDE4D (phosphodiesterase 4D)
- TM4SF1 (transmembrane 4 L six family member 1)
- NBEAL1 (neurobeachin like 1)
- GULP1 (GULP PTB domain containing engulfment adaptor 1)
- ARL4C (ARF like GTPase 4C)
- RBMS3 (RNA binding motif single stranded interacting protein 3)
- RAB1A (RAB1A, member RAS oncogene family)
- FBXO11 (F-box protein 11)
- IARS1 (isoleucyl-tRNA synthetase 1)
- FNIP1 (folliculin interacting protein 1)
- FAM114A1 (family with sequence similarity 114 member A1)
- IRF2BP2 (interferon regulatory factor 2 binding protein 2)
- HERC4 (HECT and RLD domain containing E3 ubiquitin protein ligase 4)
- JAZF1 (JAZF zinc finger 1)
- TANC2 (tetratricopeptide repeat, ankyrin repeat and coiled-coil containing 2)
- ASH1L (ASH1 like histone lysine methyltransferase)
- ZNF207 (zinc finger protein 207)
- USP34 (ubiquitin specific peptidase 34)
- GNAS (GNAS complex locus)
- POTEF (POTE ankyrin domain family member F)
- ZCCHC7 (zinc finger CCHC-type containing 7)
- TAPBP (TAP binding protein)
- P4HA1 (prolyl 4-hydroxylase subunit alpha 1)
- MAML2 (mastermind like transcriptional coactivator 2)
- HDLBP (high density lipoprotein binding protein)
- BNIP3L (BCL2 interacting protein 3 like)
- WASF2 (WASP family member 2)
- NR3C1 (nuclear receptor subfamily 3 group C member 1)
- KMT2E (lysine methyltransferase 2E (inactive))
